Organism: Mus musculus
Source: Enrichr library RNAseq Automatic GEO Signatures Mouse
Set type: genes differentially expressed between conditions of a GEO RNA-seq study

Up-regulated or higher (250):
1600014C10Rik, 9930111J21Rik2, Abr, Acox3, Actb, Adgre1, Adgre5, Adgrg1, Agtrap, Alox5ap, Angptl4, Ank, Ankrd13a, Anxa1, Ap1b1, Apobr, Arf3, Arhgap45, Arpc4, Asap1, Atosb, Atp13a2, Atp6ap1, Atp6v0a1, Atp6v1a,
Atrnl1, Atxn1, AU040320, B2m, B4galt1, Bbln, Bbx, BC037034, Bcl2l1, Bin3, Bmf, C3, Camk1d, Camta2, Cbl, Ccnd3, Ccnt2, Cd164, Cd177, Cd300lf, Cd33, Cd34, Cd37, Cd74, Cdc42se1,
Cdkn1a, Cds2, Cfp, Chmp1a, Cib1, Cish, Clcn7, Clec12a, Cln3, Cmtm6, Cnn2, Coro2a, Cotl1, Creg1, Csf2rb2, Cst3, Cstdc4, Ctsb, Ctsd, Ctss, Cuedc1, Cyp4f18, Cyth4, Ddi2, Diaph1,
Dock10, Dtx3, Eef2k, Ehbp1l1, Elf4, Etnk1, Evi2b, Exoc1, Fcer1g, Fes, Fgd2, Fkbp15, Fmnl1, Ftl1, Furin, Gapt, Gas7, Gdi1, Gm2a, Gnai2, Gns, Gpsm3, Grk2, Grn, Gstm1,
H1f2, H2-Oa, H2bc4, Hexa, Id1, Ighm, Igsf6, Il10ra, Il17ra, Il4ra, Il6ra, Itgam, Itgb2, Itgb5, Itm2c, Itprid2, Kif3b, Lamp1, Laptm5, Lcn2, Leng8, Lfng, Lpcat2, Lpp, Lrp12,
Lrrc20, Ly6e, Lyn, Lyz2, Macf1, Macir, Man2b1, Marchf2, Mbnl1, Milr1, Mknk1, Mlec, Mob3a, Msrb1, mt-Cytb, Psap, Muc13, Mxd4, Myh9, Myl12b, Mylk, Myo1f, Naa60, Napsa, Nckap1l,
Necap2, Nfam1, Ngp, Niban2, Pbxip1, Pcnx3, Pde1b, Pfn1, Pias1, Pik3r1, Pim1, Pip4k2a, Pip5k1c, Pirb, Pitpnm1, Pla2g15, Plcb2, Plcg2, Pld3, Pld4, Plek, Pnpla7, Ppp1r18, Ppp1r9b, Ppt1,
Pram1, Prdm2, Prex1, Prkcd, Cap1, Ptgr3, Ptpre, Purb, Rab11b, Rab44, Rac2, Raf1, Ramp1, Rasgrp4, Rassf2, Rgl2, Rgs2, Rhbdd2, Rhob, Rnf111, Zfp36, Rnf166, Rogdi, Rsrp1, Runx1,
S100a8, S100a9, Sema4d, Serpina3g, Sft2d2, Sh2b3, Sh3kbp1, Sirpa, Ski, Slc25a12, Slc29a3, Slc35b4, Slc43a2, Slfn2, Soat1, Sort1, Srd5a3, Ssh3, St3gal2, Stat3, Stk17b, Tfe3, Tgfbr2, Tln1, Tmem154,
Tmem165, Tmem260, Tmsb4x, Trio, Tsc22d1, Tshz1, Tspoap1, Twf2, Tyrobp, Ubr3, Ucp2, Uhmk1, Unc119, Unc93b1, Vasp, Vav1, Vps11, Vsir, Wdfy1, Wdfy2, Wdr1, Ywhag, Znrf1, Zswim8, Zyx

Down-regulated or lower (250):
Ak4, Top2a, Ptgr1, Eprs1, Klhl5, Col6a3, Tmem97, Cenpa, Slc20a1, Slc16a3, Kpna2, Ldha, Fdps, Thbs1, Txndc5, Hmgn5, Wee1, Igf1r, Spp1, Gpr65, Slc2a3, Kif20b, E2f7, Scd2, Rplp1,
Clic4, Eif1ax, Ran, Mad2l1, Myc, Exosc8, Acat2, Sipa1l1, Nt5dc2, Phf10, Cmah, Pgk1, Cdk1, Rhobtb3, Mcpt8, Cep55, Atp5f1b, Mcm7, Cyp11a1, Prim1, Cks1b, Rps17, Ncapd2, Mcm4, Elane,
Aldh18a1, Olr1, Hmmr, Prkar2a, Pclaf, Spcs3, Eno1, Cystm1, Aff3, Tnfrsf9, Susd1, Incenp, Pole, Rbbp7, Tubb6, Ncapg, Eif4b, Ero1a, Bnip3, Aspm, Uhrf1, Serpinb1a, Mcm3, Hsp90ab1, Msmo1,
Lars1, Rpl13a, Helb, Anln, Rps4x, Me2, Nusap1, Septin11, Nup210, Rpl3, Ppa1, Gars1, Rpl22l1, Dio2, Hif1a, Mthfd1, Ube2c, Sgcg, Hnf4a, Slpi, Nap1l1, Nop56, Sqle, Cdc6, Psat1,
Pdia5, Bub1b, Rps8, Sms, Prps1, Pdia6, Asns, Dnajc10, Gm15500, Sptssa, Ddx4, Fam162a, Nop53, Klhdc2, Mthfd1l, Hmgb2, Stmn1, Got2, Pdlim5, Pde11a, Cd59b, Cdca3, Hbb-bt, Gm10053, Cycs, Tpx2,
Acadl, Ifitm1, Hjurp, Eif1a, Cip2a, Rpl17, Dkc1, Rpl32, Cct5, Alg6, Ifngr1, Hmgb1, Slc16a1, Npm1, Rrm2, Rps26, Gm10052, Lypd6, Cct3, Mki67, Pcna, S100a10, Smc2, Elovl6, Rbmxl1,
Fads2, Fads1, Pmvk, Rpsa, Lig1, Nasp, Cox7b, Stc2, Tmpo, Ostc, Ybx3, Hnrnpa1, Cdca7l, Trmt11, Hspd1, P4ha1, Slc7a1, Phgdh, Ipo5, Pcsk9, Suclg2, Elavl2, Mif, Wdhd1, Rpl5,
Lss, Cgnl1, Pola1, Tpi1, Tcp1, Nucb2, Rpl4, Rpl6, Mcm5, Hmgcr, Mcm2, Rps5, Rps6, Lman1, Ly6c2, Cbx5, Fignl1, Scd1, Mcm6, Impdh2, Cenpe, Kif11, Ccna2, Fkbp4, Cdca8,
Tgm2, Hmgcs1, Kif20a, Rps2, Clec4e, Chaf1a, Gm10275, Pi4k2b, Ccl9, Nopchap1, Cyp51, Eef1b2, Mcm10, Eef1g, Tuba1b, Rdh11, Bzw2, Ppia, Gcnt4, Clec4d, Spag5, Rrm1, H2az1, Gpd2, Hpgd,
Cdca7, Ccnb2, Msi2, Insig1, Lmnb1, Rpl7, Xdh, Hdc, Clspn, Cables1, Ccnb1, Selenbp1, Idi1, Pimreg, Park7, Atf4, Pfkp, Rpl10, Man1a, Egln3, Bub1, Aurka, Stard4, Rpl9

Gene list: Scramle Shrna Dmso Sgc0946 GSE81149 1
Study: GSE81149
